THRB DOMNEG MOUSE GSE3067 CREEDSID GENE 2435
Mus musculus, Enrichr library TF Perturbations Followed by Expression

Study: GSE3067
Set type: genes differentially expressed after knockdown, knockout, mutation or overexpression of the named gene
Resource: http://www.ncbi.nlm.nih.gov/geo/

Up-regulated or higher (225):
Abcc9, Acadsb, Ackr3, Acta2, Akap12, Akr1a1, Aldh6a1, Apobec2, Apoo, Asb11, Atf1, Atf4, Atp5f1e, Atp5pf, Bag3, Bex1, Bgn, Bnip3, Btg2, C3, Capns1, Ccn1, Ccn2, Cd81, Cebpd,
Chchd1, Chchd2, Chmp5, Cirbp, Cish, Clu, Cnksr3, Corin, Cox14, Cox4i1, Cox6a1, COX8BP, Csrp3, Cst3, Ctbp1, Cxcl1, Cxcl2, Cyc1, Cytl1, Dcn, Ddx3x, Ddx5, Dek, Dkk3, Dmac1,
Dpt, Dpysl2, Dstn, Ech1, Eef1a1, Efhd2, Egr1, Ehd4, Eif4a2, Emc3, Eno3, Fau, Fbxo21, Fgl2, Gdpd3, Gja1, Gpx1, Gpx3, Gsn, Gstp1, GVINP1, H1f2, H4c3, Hint1, Hnrnpk,
Hspa1a, Hspa1b, Icam1, Idh3b, Ier3, Ifitm2, Ifitm3, Igfbp3, Igfbp4, Klhdc1, Klhl9, Ldha, Lmod2, Lsm3, Lum, Map1lc3a, Mcl1, Mettl9, Mgp, Mgst3, Morf4l1, Mpc1, Myh7, Myl4, Myl7,
Myl9, Myom1, Myom2, Myoz2, Myzap, Naca, Ndufa1, Ndufa6, Ndufb11, Ndufs1, Ndufs3, Ndufs8, Nexn, Nfkbia, Nme2, Nnt, Nppa, Nppb, Nsfl1c, Nudt3, Obscn, Ogn, Pacsin2, Pah, Parm1,
Pcbp1, Pdcd5, Perp, Pgk1, Phlda1, Picalm, Pigp, Pkp2, Plagl1, Plekhb2, Polr2i, Ppia, Prdx2, Prg4, Prpf19, Psma2, Psmb6, Ptgr3, Ptma, Rab11fip5, Rabac1, Rasl11b, Rbm20, Rbm3, Retreg1,
Zfp36, Rpl10, Rpl10a, Rpl13, Rpl14, Rpl17, Rpl18a, Rpl19, Rpl22l1, Rpl23a, Rpl24, Rpl26, Rpl27a, Rpl3, Rpl32, Rpl34, Rpl35, Rpl35a, Rpl36, Rpl37a, Rpl38, Rpl7, Rpl7a, Rpl9, Rplp1,
Rplp2, Rps14, Rps15a, Rps17, Rps21, Rps23, Rps26, Rps27a, Rps5, Rps7, Rps9, S100a6, Sdhd, Selenop, Septin7, Serping1, Sfr1, Skp1, Slc38a2, Sln, Smdt1, Smpx, Snrnp27, Snx17, Socs3,
Sord, Sox4, Sparcl1, Srsf5, Tent5a, Tma7, Tmbim1, Tmem176b, Tmem182, Tmem223, Tmem259, Tnfrsf12a, Tnnc1, Tuba1b, Twf2, Ube2e3, Uqcr11, Vamp8, Vdac2, Vim, Vwf, Wasf2, Xirp1, Xist, Zfp36l1

Down-regulated or lower (303):
Gapdh, Dlat, Pdha1, Pfkm, Wnk1, H3f3b, Pomp, Clic5, Creg1, Hsp90aa1, Sh3bgr, Adprhl1, Asb8, P4hb, Herpud1, Clic4, Rhot2, Mrpl40, Tuba8, Tns1, Tnni3, Tmem38a, Bdh1, Ndufs6, Acadm,
Sptan1, Bckdha, Slc25a5, Serinc3, Dsp, Pln, Tubb2a, Hsp90ab1, Hsd11b1, Pgam2, Me1, Fastk, Phb1, Rps13, Tle5, Lamb2, Psmd8, Gaa, Slc25a13, Pkm, Flot1, Pmp22, Rasl10b, Actc1, Rhobtb1,
Cox7a2, Sgk1, Ctsb, Dbi, Tmem50b, Psmd2, Hsp90b1, Ghitm, Casq2, Alas1, Coq5, Plin3, S100a10, ADH1A, Got1, Mrpl45, Nedd4, Chchd10, Tfb2m, Nedd8, Txnip, Hccs, Acta1, Aqp1, Tmod1,
Acat1, Ankrd23, Aifm1, Ndufb6, Bri3, Mb, Eif1b, Aplp2, Dag1, Pmpca, Drap1, B2m, Qdpr, Calm1, Hspb6, Tmem144, Cdk2ap1, Cox5a, Cd74, Jpt1, Cdc123, Sgcg, Tomm40, Pnpla2, Hsph1,
Elob, Atp6v1f, Scamp3, Mrpl20, Casq1, Hibch, Amd1, Cryab, Ndrg2, Dnaja4, Sar1a, Optn, Fsd2, Mknk2, Coq10b, Rpl8, Hnrnpa2b1, Nudt4, Tmem70, Cdkn1a, Ccng1, Tax1bp3, Rps27l, Hsbp1, Prnp,
Srxn1, Rab28, Atp5pb, Cpt2, Alkbh7, Psap, Mtch1, Ddx3y, Cldn5, Myot, Dync1li1, Eif4a1, Isca2, Arf1, Isca1, Cidea, Uqcrc1, Dusp1, Prdx5, Ptgds, Dhrs7c, H2bc4, Atp5f1b, Gabarapl1, Uqcrb, Snta1,
Srl, Actb, Myl3, Ciao1, Rnf128, Acaa2, Mrpl4, Mcfd2, Mlip, Ltbp4, Ndufs2, Mrpl12, Hk2, Tpt1, Mapkapk2, Tmem147, Pdhx, Mrps23, Arl6ip5, Nqo1, Mdh1, Rpl3l, Noct, Myl1, Klf2,
Fhl1, Acads, Hspa8, Gbp6, Scn5a, Klf4, Actn2, Mbd1, Plbd1, Aldh1a1, Ckmt2, Nos3, Map7d1, Sem1, Tecrl, Tsc22d3, Rsrp1, Pdlim5, Ptgr2, Mypn, Mylk3, Epas1, P4ha1, Serpine1, Cox6a2,
Angptl4, Sox18, Penk, Cs, Tsc22d1, Gpihbp1, Mcf2l, Fhl2, Plin4, Dynll1, Rheb, Hnrnph3, Maged1, Sgta, Mrpl24, Dynll2, Ywhae, Etfa, Sorbs1, Ndufa5, Sult1a1, Myl2, Oxct1, Ivd, Zfp106,
Eif4g1, Cdc34, Gsto1, Pgm5, Echs1, Sun1, Spop, Hspb7, Ppa2, Lynx1, Hnrnph1, Ddit4, Trim54, Cat, Coq2, Bcam, Fth1, Scn4b, Mlf2, Ethe1, Dgat2, Mybpc3, Acad11, Msrb1, Ell2,
Tgoln2, Immt, Bsg, Lrtm1, Rbp7, Ctsd, Glul, Nrap, Dapk1, Rpl13a, Mylk4, Myh6, Ucp3, Suclg2, Mrps18a, Flnc, Mfn1, Ppif, Tnnt2, Esam, Tmcc3, Slc35f5, Hspb8, Mtus1, Tmco1,
Slc2a4, Hjv, Cfl1, Mcee, Wdr45b, Cox17, Mgll, Rfk, Bod1, Sgcb, Etfdh, Eif5a, Bag2, Endog, Fabp3, Jagn1, Gnb2, Cop1, Tspan3, Sqstm1, Hspd1, Txn2, Strip2, Hacd1, Mrpl18,
Suclg1, Vegfb
